GSE124774 LPS+IFNy Diabet Mm BMDMs-Macroph
Homo sapiens, Enrichr library Diabetes Perturbations GEO 2022

Study: GSE124774
Set type: genes differentially expressed in disease samples or models against controls
Resource: https://appyters.maayanlab.cloud/#/Gene_Expression_T2D_Signatures

Down-regulated or lower (193):
ABTB2, ACOD1, ADAMTS4, ADORA2A, ADORA2B, ARG2, ARID5A, ARMCX6, ASPRV1, BATF, BATF2, BCL2L14, BMP10, BTLA, CACNG6, CCL22, CCL5, CCL7, CCL8, CCND2, CCR7, CCRL2, CD200, CD247, CD274,
CD38, CD40, CD69, CD86, CFB, CH25H, CHRNA5, CISH, CLEC4E, CLIC5, CMPK2, CNN3, CP, CRABP2, CRIPTO, CSF3, CST7, CXCL10, CXCL11, CXCL2, CXCL3, CXCL9, DMTN, DNASE1L3, DUSP2,
EDN1, ENPP2, EPB41L4B, FAM3B, FAS, FBN1, FCRLB, FGL2, FLRT3, FPR1, FPR2, FSCN1, FST, FZD1, GBP2, GBP3, GBP4, GBP5, GBP6, GBP7, GFI1, GJA1, GJA4, GLIPR2, GPR18,
GPR33, GPR84, GSTT4, HAMP, HAP1, HAS1, HCAR2, HDC, HEATR9, HTR7, IDO1, IDO2, IFI44, IFIT1, IFIT2, IFIT3, IFNB1, IL10, IL12A, IL12B, IL12RB1, IL19, IL1A, IL1B, IL1RAPL2,
IL1RN, IL23R, IL27, IL2RA, IL33, IL34, IL6, ILDR1, INHBA, ISG15, ISG20, ITGB8, KALRN, KIF1A, KLRK1, KYNU, LAD1, LCK, LCN2, LHX2, LIPG, LPAR1, LRRC4, LTA, MAB21L3,
MACC1, MARCO, MISP, MMP13, MMP14, MMP25, MNDA, MX1, MX2, MXD1, NOS2, NRG1, NT5C1A, NUDT17, NUPR1, NYAP2, OLR1, PDCD1LG2, PDE4B, PDGFRL, PLA1A, PLEKHA4, PMEPA1, PROCR, PTGES,
PTGS2, PTX3, PYHIN1, RASGRP1, RSAD2, SAA1, SCIMP, SELE, SELL, SELP, SEMA7A, SERPINB2, SERPINE1, SERPING1, SHISA3, SLAMF1, SLC4A11, SLC7A2, SLCO3A1, SOCS1, SOCS3, SPTA1, SRC, STEAP4, SYTL3,
TARM1, THBS4, TIMP1, TNC, TNFSF10, TNFSF15, TNFSF4, TNN, TPBG, UPP1, USP18, VCAM1, VCAN, VDR, VGF, XCR1, ZBP1, ZFHX4
